# Directly Represses Line1 Transposons GSE159134 1

Organism: Homo sapiens
Source: Enrichr library RNAseq Automatic GEO Signatures Human
Set type: genes differentially expressed between conditions of a GEO RNA-seq study

Up-regulated or higher (250):
ABLIM2, AC009299.4, AC110615.1, ACADL, ACER3, ACO1, ACP3, ADAM19, ADAMTS1, ADAMTS8, ADCYAP1R1, ADGRB1, ADGRL2, ADO, ADRA1B, AFAP1L2, AFF3, AGO3, ANKRD20A10P, ANKRD30BL, AOPEP, APLP1, AREG, ARHGEF4, ARL14EPL,
ARL4A, ASAP2, ASB1, ATP2A3, ATP6V0A4, ATP8B4, B4GALT1, BCL2A1, BEX5, BMAL2, BMP2, BOK, BTG1, C11orf96, C1orf216, C3orf80, CA12, CCL2, CCN3, CCNA1, CD82, CDC27P1, CDCA7, CEMIP2, CHGB,
CHMP4C, CHRD, CHRNA3, CHRNA9, CICP16, CLEC11A, CLU, COL24A1, COL5A3, COL6A3, CTLA4, CTNNA1P1, CXCL8, CYP1B1, CYP26B1, CYP4V2, DIO2, DLX1, DSP, DYNLT4, ECE1, EGFR, EGR2, ENC1, EPSTI1,
ETNPPL, FAM131B, FAM8A2P, FAP, FAS, FAT1, FBXL16, FERMT1, FGFRL1, FOSL2, FRMD8, FSTL1, FUT9, GEM, GNG11, GOLGA7B, GPA33, GPC1, GPX3, HMOX1, HTRA3, IFIH1, IFIT3, IGFN1, IGSF10,
ISG15, ITGA4, ITGAV, JAG1, JUN, KCNC3, KDM6B, KIAA0408, KIF5C, KLF7, KRT6B, KYNU, LAMB3, LONRF2, LRIG1, LRRN2, LYPD3, MAFB, MAFG, MAGED4, MAGED4B, MAPK8IP2, MAST1, MC2R, METRNL,
MGLL, MMP3, MSANTD3, MSANTD3-TMEFF1, MTCL3, MYBPHL, MYO1B, NAB1, NACC2, NALF2, NAV2, NDP, NEFL, NFKB1, NFKB2, NFKBIA, NR4A1, NRP1, NUS1P1, OPRD1, OPTN, OTULINL, P2RY6, P3H2, PABPC5,
PARM1, PCDHGB2, PDE1C, PDE4B, PDGFB, PHACTR1, PI3, PINLYP, PLCB4, PMAIP1, PMEPA1, PNMA6A, PPARGC1B, PRDM1, PRKAR1B, PRMT2IP, PTPRE, PTPRN, QPCT, RAB11FIP4, RAET1L, RAPH1, RASAL1, RASGEF1A, RELB,
RHBDL3, RIMS2, RIMS3, RNF19A, RP11-119F19.4, RP11-134F2.8, RP11-293I14.2, RP11-435F17.3, RP11-561N12.2, SACK1H, SAMD9, SAMD9L, SCUBE3, SDC4, SELENOS, SEPTIN14, SERPINB2, SGMS2, SH3BP4, SHANK1, SIX6, SKIL, SLC16A6, SLC25A37, SLC25A45,
SLC2A12, SLC39A11, SLC39A14, SLC5A3, SLC7A3, SLC7A5, SNX9, SORBS1, SPCS2P4, SPOCD1, SPP1, ST8SIA5, STAT1, STC1, STEAP1, STX11, TAPBP, TCEAL5, TFRC, TGM4, TIE1, TMEM158, TNFAIP3, TNIP1, TNS1,
TSKU, TWIST2, UBD, UGT3A2, ULK4P1, USP12PX, VAT1L, VCAN, VTI1A, ZACN, ZC3H12A, ZIK1, ZMIZ1, ZNF177, ZNF208, ZNF320, ZNF329, ZNF528, ZNF530, ZNF542P, ZNF551, ZNF676, ZNF772, ZSCAN18, ZYX

Down-regulated or lower (250):
SHROOM3, THOC5, KYAT3, BTBD3, TNIK, TRIB2, SNTB2, ARHGAP12, AEN, RGS3, IFITM2, INSIG1, PLXNB1, PXDC1, UGP2, SLC16A5, PHLPP1, RASD2, MVD, EDIL3, MITF, TMEM135, PACSIN3, SDC2, RPS6KA2,
PPP2R2C, FGL2, GAGE12C, OLFML3, TMTC4, IFI16, LRRC4B, AKR1C2, SPRY2, FDCSP, MSMO1, NR1H4, AMACR, FAM222A, TBC1D4, BP-21264C1.1, ISG20, NEBL, MEOX2, CTA-85E5.7, VWA5A, RBMS3, ANKRD29, GNE, NIPAL1,
SORL1, TRAF5, CCNG1, TP53INP1, VSTM2B, DIXDC1, HOMER3, CD22, SEMA6B, THEM4, SNRPB2, CPN1, PITPNM2, ACSS2, GLUD1, TEX13D, AL513122.2, CYP2E1, ZNF37BP, DHRS3, PTN, LHX1, NBPF14, ITIH6, KRT81,
ZNF670, TFB1M, FDPS, LRRC1, DHPS, OCEL1, PADI3, TUBB8P1, CNTN4, RNF17, EDA2R, GDPD1, MID1IP1, ABHD2, GPRC5A, RP11-241F15.1, HMCN1, ST6GAL1, KCNN2, OR7E12P, PRSS3, PRICKLE2, RHOBTB3, IL15, CYP27B1,
TRIM22, CT45A7, ARL15, ZMAT3, SERPINF1, ANK1, INPP5D, FAM20A, SPESP1, THSD4, GAGE1, SCARB1, ADRA2A, SSBP4, EIF2D, TEAD2, FASN, TFAP2B, MMP17, SYNM, BNC2, HACL1, PLAC8, LGR4, ABCB4,
MOSMO, TP53, LOXL3, CHRM3, MYOF, TENT5B, HAPLN1, FBXO7, VIM, PTPRH, LOXL4, LY6K, AIM2, FGD4, ZNF337, RP11-577H5.5, ELMO1, CTC-435M10.3, ZNF385D, RFX5, HOXB4, AC087762.1, PHLDA2, MOK, SUCLG2,
GAGE12D, TTR, ISL1, PIEZO2, AXDND1, ZHX3, DECR1, TPD52L1, REEP2, CAP2, HIVEP3, CHN1, SLC25A1, ANK3, ALDH1A3, ZNF608, AC004556.1, GSN, PRRX2, HSD17B7, PTCHD4, AMOT, NFATC2, DDX59, ZBTB45P2,
POLR3G, SH2D1A, F5, MICAL3, RAB7B, CDH13, CT55, RPUSD3, TMEM47, DNAI2, DDB2, SLC26A6, CCN1, CRYL1, IL6R, RNF128, SERPINB6, RP11-497H16.5, LIPE, RPS27L, NNMT, MMAB, BOC, CTXN1, IRX5,
PCSK6, KIF26B, LIMA1, LZTS1, PYROXD2, CARHSP1, SLC24A2, TGM2, MVK, NIPSNAP1, ERO1B, LIFR, KIAA1755, MYOZ2, IRX1, EMD, GPC2, PLA2G6, PPP1R1B, HMGCS1, RRM2B, GMIP, LPAR4, DYNC2LI1, COL15A1,
FDFT1, RP11-568K15.1, BPIFB1, PKIG, SOD3, SSX1, TRAF3IP2, PAK6, NOX5, PAQR8, ZNF692, SOCS3, GAGE2A, LDLR, AL137860.1, FMNL2, EBP, KRT14, BTG2, CNN2, IDI1, FCRLA, RCAN1, HAUS4, SESN1

Study: GSE159134
